Gene set: CYP1A2
Species: Homo sapiens
Database: Harmonizome dataset LINCS L1000 CMAP CRISPR Knockout Consensus Signatures
Description: cytochrome P450, family 1, subfamily A, polypeptide 2. This gene encodes a member of the cytochrome P450 superfamily of enzymes. The cytochrome P450 proteins are monooxygenases which catalyze many reactions involved in drug metabolism and synthesis of cholesterol, steroids and other lipids. The protein encoded by this gene localizes to the endoplasmic reticulum and its expression is induced by some polycyclic aromatic hydrocarbons (PAHs), some of which are found in cigarette smoke. The enzyme's endogenous substrate is unknown; however, it is able to metabolize some PAHs to carcinogenic intermediates. Other xenobiotic substrates for this enzyme include caffeine, aflatoxin B1, and acetaminophen. The transcript from this gene contains four Alu sequences flanked by direct repeats in the 3' untranslated region. [provided by RefSeq, Jul 2008] (NCBI Entrez Gene Database, 1544)
Link: https://ncbi.nlm.nih.gov/gene/1544
Set type: gene perturbation
Association: gene-gene associations by differential expression of gene A following perturbation of gene B
Measurement: gene expression by L1000 assay

Increased expression (249):
TNNT1, SLC38A1, HSPB8, H1-2, GPX3, TSPAN13, JCHAIN, MAGEA3, PLXNB2, EEF1A2, CD40, CHAC1, CXCL9, PLIN2, RPS4Y1, NUDT9, HHEX, HSPA1A, ACTA1, CXCL11, NPY1R, SST, HSPB1, ATF3, NPTX2,
FABP4, DES, KLHL41, HSPA6, RTN2, CXCL10, CPE, LYZ, RARRES2, CA2, ENPEP, KRT18, SMPDL3A, FILIP1L, SLC24A3, HERPUD1, CCNG2, CLGN, ACTC1, SGK1, ARG2, ZFPM2, AKR1C3, MYL2, CD36,
MB, CKM, MIR22HG, ARHGAP29, TAX1BP3, TNNC2, CITED2, GNG11, SLC30A1, PDLIM5, FRZB, TBC1D9, MYOT, TGFB1, PDK4, ID1, MAGEA12, MYH2, UCP2, PCK1, CD55, ALOX5, G0S2, CRYAB, PLN,
CPB1, FGFR2, KRT8, CDC34, PSCA, ELF4, NIT1, NNMT, FHL1, TTN, CHST15, MYL1, ARNT2, ORC1, GCH1, PLA2G2A, SLC6A8, WT1, TNNC1, HTATIP2, DNAJA3, MGLL, BLVRB, MAP7, TCTA,
RBM47, TNNI2, RND3, H2BC5, ENO3, CFD, ALDH1A1, AMIGO2, ADIRF, MN1, CCND1, IL32, FGF13, TMEM176B, PDE2A, DSE, HBB, SOWAHC, SLN, RBM38, SLC38A2, CDKN1C, TFPI2, TENT4A, RAP1GAP2,
BTG2, ABHD3, NXN, GULP1, PLAAT3, ACADVL, WDR45, S100P, MAP3K7CL, BCAP31, KRT7, CAV1, RRAD, DUSP5, ARL14, CCL19, GSTA1, EVI2A, CILP, L1CAM, DHRS2, ZNF91, COQ8A, GUCY1A1, PIEZO1,
FZD5, SCAND1, LAMA5, IER5, MS4A4A, C2CD2, TNNI1, PDZK1IP1, NMU, WTAP, SMPX, BLNK, CRISPLD2, PDGFC, CCL8, AMOTL2, APOA1, BAD, GALNT3, PPP1R3C, GPRC5B, CDKN1A, SNAP29, TMEM70, CSRP3,
GADD45A, RRAGA, FABP6, TSPAN12, RAI2, NEAT1, SULT1A1, CASP8, CXCL13, CLIC2, TFF2, AKR1B10, AADAC, RIN2, PDLIM3, KRT19, MYL11, ZBED2, ETS2, NUPR1, TMPRSS4, AHSP, VNN1, RNF103, C3,
C7, PCP4, PTGER3, DNAJC12, CCL2, PLVAP, BIRC3, GREM1, RAB9A, MS4A6A, LGALS2, PTP4A3, TMSB15A, POU2AF1, REG1A, GRK5, REEP1, SCNN1A, SNAP23, MFAP4, KCNK3, BMP2, TST, CCNE1, CLEC2B,
IL10RA, ITIH5, ASS1, MAGEA1, MOSPD1, CDIPT, HSPB3, NR4A1, SLC3A1, TNFRSF21, ADIPOQ, ANXA4, H2AC6, SERPINA1, PMM2, ASNS, ALAS2, GALC, HIC2, VCAM1, ST6GAL1, CAV2, PROCR, GALE

Decreased expression (249):
KRT5, SPRED2, AUTS2, TYRP1, PITX3, ENO2, KRT14, TNC, GPM6B, RGS4, ALOX5AP, SLC5A6, TP63, ZIC1, SPRY2, MMP12, UCHL1, TIMM22, SLC2A3, COPS7A, KRT6A, FGF1, LTBP1, S100A2, SPRR1B,
DIRAS3, PCDH9, S100B, IL2RG, MOXD1, BCAT1, SFN, TRIB2, FABP7, PRKCA, RBBP4, TXLNA, PTCH1, ACTA2, PTPRZ1, PRKDC, FAM171A1, PMP2, ATP1A1, ACP6, IKBKE, MAP2K6, FCGBP, CXCL8, SLA,
CSTA, DPYD, PEBP1, SPINK5, TREM1, ASCL1, TRIM29, ATP6V0E2, DDX11, SELL, EYA2, HAL, BPIFA1, WDR7, ADO, CDH2, LRRN3, FOXC1, PNMA8A, FABP5, PCYOX1L, KRT15, FGFR3, PI3, NDRG2,
PECR, PRPF4, TCN1, NOTCH3, SERPINA3, APOC2, CLNS1A, PJA2, CASP2, FAR2, CDH3, TUBB2A, BASP1, NRN1, CAPN3, PADI2, SLC4A4, FKBP10, AK5, GCA, LPAR1, ANP32E, S100A7, PRKCQ, PHACTR1,
SYT11, GNA13, SPRR3, CD1A, NTRK2, SERPINB4, DHFR, ENC1, CD3E, ADK, COL9A3, BCL2A1, RPL36, CORO2B, ENO1, TARBP1, GPM6A, HIP1, PKM, CARMIL1, TCTN2, SCD, MAB21L2, PLEKHB1, ADORA2B,
BHLHE41, PER2, PTGES, NUDT21, HAS2, RCAN1, PDIA3, NEBL, PAMR1, RAB25, LRP4, GNAQ, PCOLCE2, SIPA1L1, KRT6B, CALML3, RRM1, CHRNA3, SRPX2, A2M, ATP5F1A, ME2, HSPD1, BPI, KCTD20,
OCRL, LMNB1, OAS2, SOX9, BEX3, LORICRIN, STAT5B, SPRR1A, ITGBL1, NFAT5, DMD, GAP43, PABPC3, KAT7, LGR5, PLAT, AK4, EIF2S3, EML4, STT3A, CLEC5A, PPBP, PLP1, FGR, IRX5,
EMP1, PNMA2, VSNL1, SNRNP40, GOT2, CD2, MTARC1, PAK1, COG7, TCAF1, SPRY4, DNAJC7, PTP4A2, CHI3L1, BSPRY, LHPP, AQP9, F3, PLPPR4, IFITM1, OXA1L, BLM, KRT2, ARHGAP26, NPM3,
ROBO1, LAPTM5, NES, OGFOD1, ETV5, OPHN1, CHEK1, NPHS2, WIF1, PTN, AQP4, ALDH9A1, DYRK4, SET, HAUS4, DCUN1D4, SLC6A1, CTPS1, KIF20A, CTSZ, CLDN8, TFCP2L1, LIG1, TUBB2B, ACLY,
KCNJ2, BATF3, GFAP, PTDSS1, WFDC2, KRT17, PTPRD, ELAVL1, PLAUR, PZP, IKZF1, KRT1, SCAMP1, PRAME, HOXC10, ZFHX4, SERPINF1, CAMK2B, IFITM2, BCL11A, SLC39A9, PTPRA, SIRT3, ALCAM
